Gene set: Olanzapine_SW 1088
Species: Homo sapiens
Database: Harmonizome dataset Tahoe Therapeutics Tahoe 100M Perturbation Atlas
Description: Olanzapine perturbation in SW 1088 cell line (Tahoe Therapeutics)
Set type: drug perturbation
Association: gene-drug perturbation associations by differential expression of gene following drug perturbation
Measurement: gene expression by RNA-seq

Increased expression (100):
- COL6A3 (collagen type VI alpha 3 chain)
- MYH9 (myosin heavy chain 9)
- KYNU (kynureninase)
- TRIO (trio Rho guanine nucleotide exchange factor)
- ZSWIM6 (zinc finger SWIM-type containing 6)
- ZC3HAV1 (zinc finger CCCH-type containing, antiviral 1)
- FLNA (filamin A)
- EXT1 (exostosin glycosyltransferase 1)
- FNDC3B (fibronectin type III domain containing 3B)
- FN1 (fibronectin 1)
- COL5A1 (collagen type V alpha 1 chain)
- MACF1 (microtubule actin crosslinking factor 1)
- ROBO1 (roundabout guidance receptor 1)
- NRXN3 (neurexin 3)
- PRELID2 (PRELI domain containing 2)
- CRIM1 (cysteine rich transmembrane BMP regulator 1)
- SOD2 (superoxide dismutase 2)
- ATXN1 (ataxin 1)
- HIP1 (huntingtin interacting protein 1)
- COL6A1 (collagen type VI alpha 1 chain)
- EGFR (epidermal growth factor receptor)
- SEMA5A (semaphorin 5A)
- TNS3 (tensin 3)
- PLOD2 (procollagen-lysine,2-oxoglutarate 5-dioxygenase 2)
- GSE1 (Gse1 coiled-coil protein)
- INTS6 (integrator complex subunit 6)
- SPTBN1 (spectrin beta, non-erythrocytic 1)
- CD44 (CD44 molecule (IN blood group))
- PDLIM5 (PDZ and LIM domain 5)
- RUNX1 (RUNX family transcription factor 1)
- SSBP2 (single stranded DNA binding protein 2)
- HIVEP2 (HIVEP zinc finger 2)
- KCNMA1 (potassium calcium-activated channel subfamily M alpha 1)
- DNAH11 (dynein axonemal heavy chain 11)
- PSD3 (pleckstrin and Sec7 domain containing 3)
- FBXL7 (F-box and leucine rich repeat protein 7)
- SERPINE1 (serpin family E member 1)
- MAP4K4 (mitogen-activated protein kinase kinase kinase kinase 4)
- HNRNPA2B1 (heterogeneous nuclear ribonucleoprotein A2/B1)
- CLIP2 (CAP-Gly domain containing linker protein 2)
- RIGI (RNA sensor RIG-I)
- MAML2 (mastermind like transcriptional coactivator 2)
- GLIS3 (GLIS family zinc finger 3)
- NCOR2 (nuclear receptor corepressor 2)
- SMAD3 (SMAD family member 3)
- VEGFC (vascular endothelial growth factor C)
- PLEC (plectin)
- BBS9 (Bardet-Biedl syndrome 9)
- LHFPL2 (LHFPL tetraspan subfamily member 2)
- MPRIP (myosin phosphatase Rho interacting protein)
- AGAP1 (ArfGAP with GTPase domain, ankyrin repeat and PH domain 1)
- CACNA1C (calcium voltage-gated channel subunit alpha1 C)
- SAMD4A (sterile alpha motif domain containing 4A)
- MYOF (myoferlin)
- HIPK2 (homeodomain interacting protein kinase 2)
- CUX1 (cut like homeobox 1)
- AUTS2 (activator of transcription and developmental regulator AUTS2)
- ITGAV (integrin subunit alpha V)
- RBFOX2 (RNA binding fox-1 homolog 2)
- FAT1 (FAT atypical cadherin 1)
- PRICKLE2 (prickle planar cell polarity protein 2)
- ATP2B1 (ATPase plasma membrane Ca2+ transporting 1)
- CCDC102B (coiled-coil domain containing 102B)
- NAV1 (neuron navigator 1)
- VPS13B (vacuolar protein sorting 13 homolog B)
- CTBP2 (C-terminal binding protein 2)
- SMYD3 (SET and MYND domain containing 3)
- RAD51B (RAD51 paralog B)
- IMMP2L (inner mitochondrial membrane peptidase subunit 2)
- RBMS1 (RNA binding motif single stranded interacting protein 1)
- FAM20C (FAM20C golgi associated secretory pathway kinase)
- LPP (LIM domain containing preferred translocation partner in lipoma)
- CANX (calnexin)
- ARID5B (AT-rich interaction domain 5B)
- SPIDR (scaffold protein involved in DNA repair)
- ZMIZ1 (zinc finger MIZ-type containing 1)
- NR3C1 (nuclear receptor subfamily 3 group C member 1)
- ANO6 (anoctamin 6)
- COL7A1 (collagen type VII alpha 1 chain)
- WWOX (WW domain containing oxidoreductase)
- MICAL2 (microtubule associated monooxygenase, calponin and LIM domain containing 2)
- NAV2 (neuron navigator 2)
- SON (SON DNA and RNA binding protein)
- TNRC18 (trinucleotide repeat containing 18)
- GRB10 (growth factor receptor bound protein 10)
- EXOC4 (exocyst complex component 4)
- ITGA2 (integrin subunit alpha 2)
- NEDD4L (NEDD4 like E3 ubiquitin protein ligase)
- SIPA1L1 (signal induced proliferation associated 1 like 1)
- ASPH (aspartate beta-hydroxylase)
- EPAS1 (endothelial PAS domain protein 1)
- PTK2 (protein tyrosine kinase 2)
- SEPTIN9 (septin 9)
- PTPRM (protein tyrosine phosphatase receptor type M)
- HSPA8 (heat shock protein family A (Hsp70) member 8)
- NCAPG2 (non-SMC condensin II complex subunit G2)
- DPYD (dihydropyrimidine dehydrogenase)
- APLP2 (amyloid beta precursor like protein 2)
- TEAD1 (TEA domain transcription factor 1)
- ECE1 (endothelin converting enzyme 1)

Decreased expression (100):
- MT2A (metallothionein 2A)
- TMSB10 (thymosin beta 10)
- GAPDH (glyceraldehyde-3-phosphate dehydrogenase)
- VIM (vimentin)
- HLA-B (major histocompatibility complex, class I, B)
- SPARC (secreted protein acidic and cysteine rich)
- FTL (ferritin light chain)
- TMEM158 (transmembrane protein 158)
- HSP90B1 (heat shock protein 90 beta family member 1)
- B2M (beta-2-microglobulin)
- MT1X (metallothionein 1X)
- CXCL8 (C-X-C motif chemokine ligand 8)
- HSPA5 (heat shock protein family A (Hsp70) member 5)
- NDRG1 (N-myc downstream regulated 1)
- F3 (coagulation factor III, tissue factor)
- ERO1A (endoplasmic reticulum oxidoreductase 1 alpha)
- TPT1 (tumor protein, translationally-controlled 1)
- PTMA (prothymosin alpha)
- RPL34 (ribosomal protein L34)
- STC1 (stanniocalcin 1)
- HLA-C (major histocompatibility complex, class I, C)
- S100A6 (S100 calcium binding protein A6)
- S100A9 (S100 calcium binding protein A9)
- POTEF (POTE ankyrin domain family member F)
- WSB1 (WD repeat and SOCS box containing 1)
- RPS6 (ribosomal protein S6)
- LGALS1 (galectin 1)
- EIF1 (eukaryotic translation initiation factor 1)
- GOLGA4 (golgin A4)
- ACTG1 (actin gamma 1)
- PDIA3 (protein disulfide isomerase family A member 3)
- COL1A2 (collagen type I alpha 2 chain)
- RPL35A (ribosomal protein L35a)
- KMT2E (lysine methyltransferase 2E (inactive))
- RRBP1 (ribosome binding protein 1)
- SERPINE2 (serpin family E member 2)
- GARS1 (glycyl-tRNA synthetase 1)
- H3-3B (H3.3 histone B)
- LOC112694756 (uncharaterized LOC112694756)
- HLA-A (major histocompatibility complex, class I, A)
- RPS8 (ribosomal protein S8)
- NAMPT (nicotinamide phosphoribosyltransferase)
- IL6 (interleukin 6)
- RPL11 (ribosomal protein L11)
- ADM (adrenomedullin)
- RPLP0 (ribosomal protein lateral stalk subunit P0)
- ARL6IP1 (ARL6 interacting reticulophagy regulator 1)
- ZMYND8 (zinc finger MYND-type containing 8)
- PTN (pleiotrophin)
- TPM4 (tropomyosin 4)
- P4HA1 (prolyl 4-hydroxylase subunit alpha 1)
- TM4SF1 (transmembrane 4 L six family member 1)
- RPL37 (ribosomal protein L37)
- RPS21 (ribosomal protein S21)
- TMEM165 (transmembrane protein 165)
- TAX1BP1 (Tax1 binding protein 1)
- COL1A1 (collagen type I alpha 1 chain)
- IGFBP3 (insulin like growth factor binding protein 3)
- SERF2 (small EDRK-rich factor 2)
- CALR (calreticulin)
- S100A10 (S100 calcium binding protein A10)
- RPLP1 (ribosomal protein lateral stalk subunit P1)
- RBM39 (RNA binding motif protein 39)
- RBM25 (RNA binding motif protein 25)
- TNNC1 (troponin C1, slow skeletal and cardiac type)
- ENO1 (enolase 1)
- RPL37A (ribosomal protein L37a)
- RPS19 (ribosomal protein S19)
- LMAN1 (lectin, mannose binding 1)
- RLF (RLF zinc finger)
- ARPC2 (actin related protein 2/3 complex subunit 2)
- KDM5B (lysine demethylase 5B)
- TENT5A (terminal nucleotidyltransferase 5A)
- RTN4 (reticulon 4)
- ARRDC3 (arrestin domain containing 3)
- RPS14 (ribosomal protein S14)
- RPS24 (ribosomal protein S24)
- NUCKS1 (nuclear casein kinase and cyclin dependent kinase substrate 1)
- RPL31 (ribosomal protein L31)
- TOP2A (DNA topoisomerase II alpha)
- PTPRF (protein tyrosine phosphatase receptor type F)
- RPL26 (ribosomal protein L26)
- RPS23 (ribosomal protein S23)
- HILPDA (hypoxia inducible lipid droplet associated)
- LOX (lysyl oxidase)
- LAMB3 (laminin subunit beta 3)
- RPS3 (ribosomal protein S3)
- RPL36A (ribosomal protein L36a)
- MARCKS (myristoylated alanine rich protein kinase C substrate)
- SEPTIN7 (septin 7)
- MXI1 (MAX interactor 1, dimerization protein)
- RPLP2 (ribosomal protein lateral stalk subunit P2)
- RPS27 (ribosomal protein S27)
- RPL36 (ribosomal protein L36)
- GNAS (GNAS complex locus)
- UBC (ubiquitin C)
- CHCHD2 (coiled-coil-helix-coiled-coil-helix domain containing 2)
- MYADM (myeloid associated differentiation marker)
- CCNI (cyclin I)
- CBX3 (chromobox 3)
